# AR-BT20

Organism: Homo sapiens
Source: Enrichr library LINCS L1000 Ligand Perturbations
Set type: genes differentially expressed after treatment with a ligand
Resource: https://clue.io/

Up-regulated or higher (162):
SLC5A3, JUN, DDIT3, ACTN2, FOSB, TNNT1, PRR7, CD52, TIAM1, TUBB2A, DNAJB1, FABP5, CCND1, EGR1, NCK1, JMJD6, EIF1AX, KLF10, CDC42EP3, MYC, SOWAHC, LIPG, VSNL1, HBEGF, VEGFA,
CD83, EGR2, TLCD3A, RHOH, CCN1, KLF6, IVNS1ABP, DDX10, SERPINB5, NAMPT, KRT16, SDC4, LIF, RAB38, SCEL, AREG, TNNC1, SLC20A1, CAV2, ODC1, CHERP, FOSL1, GDF15, CXCL8, ZFP36,
MET, ICAM1, PFKFB3, BHLHE40, SPRR3, CST7, MALL, BTG3, POLR1D, CRCT1, SYT1, LAMC2, SFN, KRT1, NR4A2, UGCG, ADM, STK17A, S100A7, DKK1, TUBB3, SLCO4A1, DUSP6, IER3, KRT6B,
KRT17, IGLL1, TMEM45A, S100A2, RGS2, LCK, SLC16A7, COQ8A, PLS3, SMC1A, JUNB, PHLDA2, CD44, RCAN1, NES, PERP, SERPINA1, ADORA2B, CYP27B1, TUFT1, MAP2K3, MYBPC1, KLF4, KRT6A, TM4SF1,
DUSP14, GJB3, MBP, TTN, TFF3, ACTC1, IER2, DUSP5, SPRR1B, SPRY2, GLS, MAFF, TNFRSF12A, KRT14, HPRT1, BCL10, SIK1, CKM, SLC2A3, GEM, CST6, EGR3, EREG, UPP1, BAG3,
ZNF586, NR4A3, SPRR1A, NR4A1, RPL10, PPAT, EPHA2, DUSP2, INHBA, TGFA, CD24, RAB31, ACOT9, ACTA1, YRDC, CAV1, SERTAD2, DUSP4, CDKN1A, CXCL14, FOS, ID1, MYL2, FSCN1, CD55,
AMIGO2, FGFBP1, GPRC5A, PHLDA1, PLAUR, ATF3, AXL, GRPEL1, AHNAK2, IER5, GAL, TFPI2

Down-regulated or lower (165):
IL1R1 EIF1AY KCNMA1 CPE LAPTM4B SI ARL6IP5 STAT3 H2BC8 PAFAH1B1 GOLGA8B SCARB2 KIF20A SLC11A2 SLC24A3 CASP6 MT1M MSLN LEPROT LRIG1 SPARCL1 DPP4 EIF2AK2 PROM1 DDX17
HADHA CFI BST2 MTMR11 SULT1A2 SOBP GREB1 MAOA PEX11A PBX1 DRAM1 CCP110 TBC1D9 SLC44A4 DFFB PRKAR2B KIAA0485 NDC80 RAD54B NACC2 ITM2C ADGRG2 IQGAP2 CCND2 CADM1
CCNG1 TARBP1 LGR5 DACH1 CFB IGFBP5 WT1 TIA1 DHRS1 CIAPIN1 RNASE6 RNASET2 PTGS1 MECOM EPN2 SOD2 CANX GOLGA8A PER3 CES2 CDS1 ARHGEF40 DDX3Y C1RL MAF
BAMBI NDRG3 CYBB KAZN DPYSL3 ACAA1 SELENBP1 PRR15L TBX3 SYNE2 LIMK2 APEX1 CYP4B1 C1R ANPEP SELENOP KRCC1 FN1 GNPTAB HLA-DQA1 TRIM22 TNFSF13 KDM5D SIDT2 GLUL
PDIA3 CTNND2 ATP9A APOB NUDT4 PBLD GSTK1 LMO2 TSC22D3 TNFSF10 REG3A MINDY1 ALDH2 NRCAM SQOR FABP1 GSTM3 ZMYND11 WWOX SLC4A4 PDZD2 DBI LANCL1 SULT1A1 RARRES1
TNFAIP2 BRD8 CARHSP1 LYPD1 DIPK1A GNG11 F13A1 IDH1 SERPINA3 MSL1 HACD3 IGFBP7 DHRS3 PIK3R1 PLAC8 ETV1 PEG3 CES1 TRAPPC3 MAOB MFAP3L ABAT ASRGL1 NUPR1 HSPA1A
DHRS2 PRKCB EPHX1 STIMATE TMEM100 PDE4B QPRT HEXB IFI44 CST3 TCAF1 MEIS1 ALAD PARP2 CAMK2N1
